Gene set: CA-61-VV83_0.01uM
Species: Homo sapiens
Database: Harmonizome dataset NIBR DRUG-seq U2OS MoA Box Gene Expression Profiles
Description: Dose=0.01uM (Novartis)
Set type: drug perturbation
Association: gene-drug perturbation associations by differential expression of gene following drug perturbation
Measurement: gene expression by RNA-seq

Increased expression (3):
BUD31, ANO9, SERPINA6
